Gene set: SAT1
Organism: Homo sapiens
Source: Harmonizome dataset CM4AI KOLF21J CRISPRi Gene Perturbation Atlas
Set type: gene perturbation
Association: gene-gene perturbation associations by differential expression of gene A following perturbation of gene B
Measurement: gene expression by RNA-seq
spermidine/spermine N1-acetyltransferase 1. The protein encoded by this gene belongs to the acetyltransferase family, and is a rate-limiting enzyme in the catabolic pathway of polyamine metabolism. It catalyzes the acetylation of spermidine and spermine, and is involved in the regulation of the intracellular concentration of polyamines and their transport out of cells. Defects in this gene are associated with keratosis follicularis spinulosa decalvans (KFSD). Alternatively spliced transcripts have been found for this gene.[provided by RefSeq, Sep 2009] (NCBI Entrez Gene Database, 6303)

Increased expression (267):
P2RY8, IL40, GADL1, FER1L6, NUDT18, CCNO, KRT86, LDB3, ABCA10, LRRC3, LMO1, GSTM5, SLC22A14, NPIPB15, BTNL8, PROZ, CPED1, SLC46A3, FPR3, CABP4, ALDH3B1, YIPF7, CRIP2, KIAA1755, ABCB1,
SLC23A3, SPMIP3, EMC4, PRSS27, XKR9, YPEL5, FGD2, CTRC, SCN2B, NPIPA3, IGFL3, KLRK1, CELF6, NPAP1, B3GNT8, GGCX, SIX3, RHOXF2B, LDHC, ABCC9, CYP27B1, CD300A, ATOH1, VTN, CD1D,
SPINK6, TMEM217, GMFG, UCP3, GDNF, OTUD6A, ARSF, ASPA, CORO1C, SIGLEC5, GLRA3, KCNJ8, PRELP, TTC39C, AGBL4, GABRA4, TM4SF20, NME3, C8orf74, FAM229A, TNFSF10, LOC107986837, VEGFD, SMIM41, HTD2,
SEPTIN14, GIPC3, ALDOB, TRAPPC3L, ALX4, STMN4, LOC124901872, SMLR1, HJURP, DNAAF6, TMEM225B, TMEM276-ZFTRAF1, DRC5, DPEP2NB, ADAMTSL4-AS2, CSP2, CIMIP3, CIMAP1D, H3-7, CALHM4, H3C7, TUBB8B, CFAP299, GRAP, MYL10,
DAP, IRF5, ARL5C, OAS2, IL12RB1, CYP26C1, FRMD5, ARMS2, TBX20, SYCP2, COL19A1, SLCO1B3, C10orf67, SCRT2, TSPAN1, ARL14EPL, GATA5, CLEC6A, ASIC4, COX8C, GDF7, PGA3, OVOL1, S100G, MYH15,
TLR7, SRL, GSTT2, RSPH10B2, HHATL, CXCR4, PTGIR, NOX3, DUOX2, KLHL41, GOLGA6B, ADAM7, SULT2A1, KCNF1, PRSS3, NUTM1, CALY, VAX2, LRCOL1, GNA15, MRLN, ERICH3, CERS5, CLDN34, HSD17B13,
DQX1, FATE1, CKAP5, CYS1, SLC25A34, MEIS2, ADAM18, C10orf105, TTC24, TEX29, GOLGA8H, RIIAD1, OR52N4, ITGAM, AKR7A2, PRSS38, GSTA1, IFNL4, WNT7B, RRH, ZCCHC18, DPF3, CHRNA1, CHIT1, RBM24,
TPPP3, ACSBG2, EGR2, CLCNKA, SUN3, EPO, CD34, PRR22, CARD9, CACNG3, CARNS1, ASCL3, LPA, SLITRK6, NUTM2F, GPRC5D, TEX36, MMP12, ANGPTL3, PGM5, GREM1, DNAJC22, NFE2, EPHB3, GAD2,
CMTM2, GPAT2, HIC1, P2RX7, HTR2A, ACKR2, HSF4, PDCD1, AGR2, KIF4B, NPR3, SLC27A1, PRSS50, RBP4, MFSD1, CDADC1, PP2D1, DPF2, HMGXB4, EFCAB9, DTX4, FAM204A, PAK5, SEMA3G, PLVAP,
SIDT1, ROCK1, NUDT8, NOS1, ADAM10, BCAR1, PML, SPTAN1, NDE1, CDK8, TCOF1, ZNF610, ZNF254, MAVS, PHOSPHO2, CHMP4B, MNAT1, BMS1, ZNF135, LIMK1, ATAD5, AFF4, PTDSS2, PCP4, SSC4D,
INO80D, TRDMT1, RAB29, DSCC1, ZNF646, RAP2C, SMC4, CNTD1, RAD23B, NADK2, HDAC2, SPRYD7, PRMT2IP, ZFC3H1, GNE, AKR1C3, VTA1

Decreased expression (146):
- DISP2 (dispatched RND transporter family member 2)
- DCLK3 (doublecortin like kinase 3)
- PDCD2 (programmed cell death 2)
- GRK7 (G protein-coupled receptor kinase 7)
- KLF9 (KLF transcription factor 9)
- ADPRHL1 (ADP-ribosylhydrolase like 1)
- BMPR1A (bone morphogenetic protein receptor type 1A)
- LRRC61 (leucine rich repeat containing 61)
- CRYZL2P-SEC16B (CRYZL2P-SEC16B readthrough)
- SDHAF1 (succinate dehydrogenase complex assembly factor 1)
- CYP2F1 (cytochrome P450 family 2 subfamily F member 1)
- COL5A3 (collagen type V alpha 3 chain)
- AVIL (advillin)
- PLXND1 (plexin D1)
- RAB8A (RAB8A, member RAS oncogene family)
- NUTM2E (NUT family member 2E)
- PON1 (paraoxonase 1)
- CDH3 (cadherin 3)
- UPRT (uracil phosphoribosyltransferase homolog)
- CFAP74 (cilia and flagella associated protein 74)
- S100PBP (S100P binding protein)
- CD86 (CD86 molecule)
- DISP1 (dispatched RND transporter family member 1)
- ARRDC4 (arrestin domain containing 4)
- TMEM218 (transmembrane protein 218)
- ABCG5 (ATP binding cassette subfamily G member 5)
- REN (renin)
- TUBB1 (tubulin beta 1 class VI)
- LHX6 (LIM homeobox 6)
- FXYD3 (FXYD domain containing ion transport regulator 3)
- ADAMTS18 (ADAM metallopeptidase with thrombospondin type 1 motif 18)
- LRRC55 (leucine rich repeat containing 55)
- NME4 (NME/NM23 nucleoside diphosphate kinase 4)
- MAP4K2 (mitogen-activated protein kinase kinase kinase kinase 2)
- LOXL4 (lysyl oxidase like 4)
- TCF15 (transcription factor 15)
- HNRNPUL1 (heterogeneous nuclear ribonucleoprotein U like 1)
- IL18BP (interleukin 18 binding protein)
- ZNF324B (zinc finger protein 324B)
- APOH (apolipoprotein H)
- ZNF365 (zinc finger protein 365)
- LOX (lysyl oxidase)
- PPP1R14C (protein phosphatase 1 regulatory inhibitor subunit 14C)
- ATP5PD (ATP synthase peripheral stalk subunit d)
- MAT1A (methionine adenosyltransferase 1A)
- TTLL13 (tubulin tyrosine ligase like 13)
- PDCD1LG2 (programmed cell death 1 ligand 2)
- TPTE2 (transmembrane phosphoinositide 3-phosphatase and tensin homolog 2)
- RAB5IF (RAB5 interacting factor)
- AKR7A3 (aldo-keto reductase family 7 member A3)
- CCNI2 (cyclin I family member 2)
- EHMT2 (euchromatic histone lysine methyltransferase 2)
- OPTC (opticin)
- FBXO17 (F-box protein 17)
- MUCL3 (mucin like 3)
- NIPA2 (NIPA magnesium transporter 2)
- OTOA (otoancorin)
- ERVFRD-1 (endogenous retrovirus group FRD member 1, envelope)
- ANKRD63 (ankyrin repeat domain 63)
- RAB40A (RAB40A, member RAS oncogene family)
- TFEB (transcription factor EB)
- PRR19 (proline rich 19)
- TUBB2A (tubulin beta 2A class IIa)
- TACR2 (tachykinin receptor 2)
- POR (cytochrome p450 oxidoreductase)
- ARMC12 (armadillo repeat containing 12)
- ZNF224 (zinc finger protein 224)
- HUS1B (HUS1 checkpoint clamp component B)
- C2CD4D (C2 calcium dependent domain containing 4D)
- LRRC24 (leucine rich repeat containing 24)
- SLC41A3 (solute carrier family 41 member 3)
- DMAC2L (distal membrane arm assembly component 2 like)
- DENND1C (DENN domain containing 1C)
- RHEBL1 (RHEB like 1)
- AVPI1 (arginine vasopressin induced 1)
- EPRS1 (glutamyl-prolyl-tRNA synthetase 1)
- NRF1 (nuclear respiratory factor 1)
- RAD51D (RAD51 paralog D)
- ASMTL (acetylserotonin O-methyltransferase like)
- PEX16 (peroxisomal biogenesis factor 16)
- NAALADL1 (N-acetylated alpha-linked acidic dipeptidase like 1)
- MAP7 (microtubule associated protein 7)
- TSPO (translocator protein)
- GAP43 (growth associated protein 43)
- PANX1 (pannexin 1)
- ZNF747 (zinc finger protein 747)
- HTATSF1 (HIV-1 Tat specific factor 1)
- MAIP1 (matrix AAA peptidase interacting protein 1)
- CAV2 (caveolin 2)
- SAT1 (spermidine/spermine N1-acetyltransferase 1)
- SIGMAR1 (sigma receptor chaperone 1)
- NRIP2 (nuclear receptor interacting protein 2)
- C16orf86 (chromosome 16 open reading frame 86)
- TNS1-AS1 (TNS1 antisense RNA 1)
- KIAA1549L (KIAA1549 like)
- ACHE (acetylcholinesterase (Yt blood group))
- FAM50B (family with sequence similarity 50 member B)
- SLC26A11 (solute carrier family 26 member 11)
- TAOK2 (TAO kinase 2)
- MELTF (melanotransferrin)
- DPP10 (dipeptidyl peptidase like 10)
- IKBKB (inhibitor of nuclear factor kappa B kinase subunit beta)
- GAL (galanin and GMAP prepropeptide)
- TMEM164 (transmembrane protein 164)
- ING3 (inhibitor of growth family member 3)
- SLC4A5 (solute carrier family 4 member 5)
- MRPS15 (mitochondrial ribosomal protein S15)
- SLC38A9 (solute carrier family 38 member 9)
- ALAD (aminolevulinate dehydratase)
- H3C4 (H3 clustered histone 4)
- HDHD5 (haloacid dehalogenase like hydrolase domain containing 5)
- ELOA (elongin A)
- SPRTN (SprT-like N-terminal domain)
- VAPB (VAMP associated protein B and C)
- NPM1 (nucleophosmin 1)
- FREM1 (FRAS1 related extracellular matrix 1)
- CCKBR (cholecystokinin B receptor)
- TTC21A (tetratricopeptide repeat domain 21A)
- PBRM1 (polybromo 1)
- SLC39A7 (solute carrier family 39 member 7)
- POLD3 (DNA polymerase delta 3, accessory subunit)
- UHRF1 (ubiquitin like with PHD and ring finger domains 1)
- RNF43 (ring finger protein 43)
- TMEM128 (transmembrane protein 128)
- CAP2 (cyclase associated actin cytoskeleton regulatory protein 2)
- POLR3D (RNA polymerase III subunit D)
- DEUP1 (deuterosome assembly protein 1)
- CGRRF1 (cell growth regulator with ring finger domain 1)
- LETMD1 (LETM1 domain containing 1)
- HOMER1 (homer scaffold protein 1)
- D2HGDH (D-2-hydroxyglutarate dehydrogenase)
- CDK2 (cyclin dependent kinase 2)
- UCKL1 (uridine-cytidine kinase 1 like 1)
- EPAS1 (endothelial PAS domain protein 1)
- RAB25 (RAB25, member RAS oncogene family)
- ERI3 (ERI1 exoribonuclease family member 3)
- PTPN3 (protein tyrosine phosphatase non-receptor type 3)
- SEC14L4 (SEC14 like lipid binding 4)
- PTAR1 (protein prenyltransferase alpha subunit repeat containing 1)
- IGFBP3 (insulin like growth factor binding protein 3)
- PLEKHN1 (pleckstrin homology domain containing N1)
- ORMDL3 (ORMDL sphingolipid biosynthesis regulator 3)
- SNRPD1 (small nuclear ribonucleoprotein D1 polypeptide)
- WASHC1 (WASH complex subunit 1)
- SULT4A1 (sulfotransferase family 4A member 1)
- CDKN1B (cyclin dependent kinase inhibitor 1B)
